CPC006 HCC515 6H-dorsomorphin dihydrochloride-10.0
Homo sapiens, Enrichr library LINCS L1000 Chem Pert

Set type: genes differentially expressed after treatment with a drug or compound
Resource: https://clue.io/

Up-regulated or higher (107):
CBLB FBXL12 FAM234B GPR107 CLCN4 KRT34 ENPP1 KATNA1 C2orf72 PRCP ITGB4 ATP2A3 BTF3P11 EBF2 HAVCR1 TRIM13 EIF6 ITGA2B RIPOR1 DTNA PNP AKR1A1 BCLAF1 ITGA4 PAX4
AMDHD2 C2orf68 ACKR4 AKR1B1 HNRNPAB GNRHR ANKRD34C ETS2 ITIH3 CACTIN IFNA2 SPAG1 PNLIPRP2 BATF HUS1 NFIB DEFB1 CYP1A2 ASB4 ADH5 ATP2B3 NR0B2 NOP14-AS1 C11orf71 CYP51A1
CWC25 PREPL UBQLN2 ATP5PF LOC100287483 LHCGR IFT81 CDC14B C6orf120 EFR3B STUM PLCE1 ARL4C AQP1 KAZN CLTA ITCH AMPH APOBEC3B IPO7 CIZ1 CCND3 CCDC59 ITPR1 CA14
ARIH1 P2RY13 TBC1D1 MOG HUNK NOTCH1 UTP14A TNFRSF25 PGRMC1 PNMA2 CST8 CHCHD7 ATP2B2 AURKA CAT DICER1 MIS18A EN1 MYOZ1 BAZ2A CD44 OSBPL7 CARMIL1 EPS15 RRP1B
RAD50 FBXO24 MROH9 KARS1 HSPG2 TEDC2 CHD8

Down-regulated or lower (113):
- ACO2 (aconitase 2)
- ACTL7A (actin like 7A)
- ACTR5 (actin related protein 5)
- ADAM23 (ADAM metallopeptidase domain 23)
- AGK (acylglycerol kinase)
- ALX4 (ALX homeobox 4)
- ANO10 (anoctamin 10)
- ANO2 (anoctamin 2)
- AP3S2 (adaptor related protein complex 3 subunit sigma 2)
- APP (amyloid beta precursor protein)
- APPBP2 (amyloid beta precursor protein binding protein 2)
- APRT (adenine phosphoribosyltransferase)
- ARL1 (ARF like GTPase 1)
- ARL6IP4 (ARF like GTPase 6 interacting protein 4)
- ASAH1 (N-acylsphingosine amidohydrolase 1)
- BABAM2 (BRISC and BRCA1 A complex member 2)
- BMP7 (bone morphogenetic protein 7)
- CARD10 (caspase recruitment domain family member 10)
- CD63 (CD63 molecule)
- CDC27 (cell division cycle 27)
- CDK6 (cyclin dependent kinase 6)
- CENPC (centromere protein C)
- CEP350 (centrosomal protein 350)
- CFLAR (CASP8 and FADD like apoptosis regulator)
- CHIC2 (cysteine rich hydrophobic domain 2)
- CHL1 (cell adhesion molecule L1 like)
- CHN2 (chimerin 2)
- CLEC16A (C-type lectin domain containing 16A)
- CMKLR1 (chemerin chemokine-like receptor 1)
- CNMD (chondromodulin)
- CRK (CRK proto-oncogene, adaptor protein)
- CRYZ (crystallin zeta)
- CTSB (cathepsin B)
- CYP3A43 (cytochrome P450 family 3 subfamily A member 43)
- DAPK3 (death associated protein kinase 3)
- DCAF8 (DDB1 and CUL4 associated factor 8)
- DEK (DEK proto-oncogene)
- DHRS9 (dehydrogenase/reductase 9)
- DLG4 (discs large MAGUK scaffold protein 4)
- DPM3 (dolichyl-phosphate mannosyltransferase subunit 3, regulatory)
- EFCAB11 (EF-hand calcium binding domain 11)
- EGFL6 (EGF like domain multiple 6)
- EGFR (epidermal growth factor receptor)
- EHD1 (EH domain containing 1)
- ELAVL1 (ELAV like RNA binding protein 1)
- EML3 (EMAP like 3)
- ENTREP3 (endosomal transmembrane epsin interactor 3)
- EPAS1 (endothelial PAS domain protein 1)
- FAH (fumarylacetoacetate hydrolase)
- FBXO9 (F-box protein 9)
- FERMT2 (FERM domain containing kindlin 2)
- FKBP4 (FKBP prolyl isomerase 4)
- FOXF1 (forkhead box F1)
- FOXG1 (forkhead box G1)
- FZD2 (frizzled class receptor 2)
- GAP43 (growth associated protein 43)
- GARRE1 (granule associated Rac and RHOG effector 1)
- GCNT3 (glucosaminyl (N-acetyl) transferase 3, mucin type)
- GDNF (glial cell derived neurotrophic factor)
- GFPT1 (glutamine--fructose-6-phosphate transaminase 1)
- GJA5 (gap junction protein alpha 5)
- GPD2 (glycerol-3-phosphate dehydrogenase 2)
- GRIK1 (glutamate ionotropic receptor kainate type subunit 1)
- GRM4 (glutamate metabotropic receptor 4)
- H2BC8 (H2B clustered histone 8)
- HFE (homeostatic iron regulator)
- HOPX (HOP homeobox)
- HSD11B2 (hydroxysteroid 11-beta dehydrogenase 2)
- HSPH1 (heat shock protein family H (Hsp110) member 1)
- IGHM (immunoglobulin heavy constant mu)
- JMJD6 (jumonji domain containing 6, arginine demethylase and lysine hydroxylase)
- KIF14 (kinesin family member 14)
- KIF3B (kinesin family member 3B)
- KRIT1 (KRIT1 ankyrin repeat containing)
- LPGAT1 (lysophosphatidylglycerol acyltransferase 1)
- LRFN4 (leucine rich repeat and fibronectin type III domain containing 4)
- LSM14A (LSM14A mRNA processing body assembly factor)
- LYRM1 (LYR motif containing 1)
- MELK (maternal embryonic leucine zipper kinase)
- MYDGF (myeloid derived growth factor)
- NRAS (NRAS proto-oncogene, GTPase)
- PDE4DIP (phosphodiesterase 4D interacting protein)
- PPIE (peptidylprolyl isomerase E)
- PRG4 (proteoglycan 4)
- PRR5 (proline rich 5)
- PSMA7 (proteasome 20S subunit alpha 7)
- PTPRD (protein tyrosine phosphatase receptor type D)
- PTPRO (protein tyrosine phosphatase receptor type O)
- RBPJ (recombination signal binding protein for immunoglobulin kappa J region)
- RERGL (RERG like)
- RFX5 (regulatory factor X5)
- RNH1 (ribonuclease/angiogenin inhibitor 1)
- SGCB (sarcoglycan beta)
- SIGLEC8 (sialic acid binding Ig like lectin 8)
- SNHG20 (small nucleolar RNA host gene 20)
- SPICE1 (spindle and centriole associated protein 1)
- SPOCK3 (SPARC (osteonectin), cwcv and kazal like domains proteoglycan 3)
- STAT5B (signal transducer and activator of transcription 5B)
- TALDO1 (transaldolase 1)
- TCF20 (transcription factor 20)
- TCF3 (transcription factor 3)
- TOR1A (torsin family 1 member A)
- TP53BP1 (tumor protein p53 binding protein 1)
- TRIB3 (tribbles pseudokinase 3)
- TSPAN3 (tetraspanin 3)
- USP1 (ubiquitin specific peptidase 1)
- VAPB (VAMP associated protein B and C)
- VAT1 (vesicle amine transport 1)
- WASHC4 (WASH complex subunit 4)
- ZNF586 (zinc finger protein 586)
- ZNF783 (zinc finger protein 783)
- ZNHIT2 (zinc finger HIT-type containing 2)
- ZNHIT6 (zinc finger HIT-type containing 6)
